# CPC014 NPC 24H-bl-079-10.0

Organism: Homo sapiens
Source: Enrichr library LINCS L1000 Chem Pert
Set type: genes differentially expressed after treatment with a drug or compound
Resource: https://clue.io/

Up-regulated or higher (48):
ADD3 AHCYL2 APLNR ARFGAP1 ASGR2 BBS7 BIN3-IT1 BRCA2 C6orf62 CACNB2 CBFA2T2 CBX4 CD8B CELSR3 CLCNKB COMMD8 DHRS12 DNAJB2 DST FOSL1 FRZB GFPT1 GRIN1 GYG2 HIC2
HTR3A ICOS IGSF3 IL6ST IPO7 KAZN KLHL20 MAP2K2 NFIB NR0B2 NRXN2 NUMA1 OCEL1 ODAD2 ORC1 PIP4K2A PLXNC1 RASA1 SNX13 ST6GALNAC2 ULK2 XK YME1L1

Down-regulated or lower (44):
ACAT2 AKT1 ALOX5AP AMACR ANGEL2 ARHGAP25 ARHGAP28 ATP2C1 AVEN B9D2 BCL7A BCLAF1 BHLHE40 BLCAP BMP1 C11orf71 CA12 CA4 CAPN10 CAV1 CCKAR CDKN2D CEP68 CEP72 CHD8
CLU CNOT4 CORO1A CRBN DOCK5 ENSA FAM149B1 HDAC6 IARS2 IDH3B LAMB4 MIA2 OLFML2B PRCP PRKACA PSMG1 RADX RASGRP2 RBM15B
